# BRD-K87909389_alvocidib_HME1_3_h_0.04_um

Organism: Homo sapiens
Source: Harmonizome dataset LINCS L1000 CMAP Signatures of Differentially Expressed Genes for Small Molecules
Set type: small molecule perturbation
Association: gene-small molecule associations by differential expression of gene following small molecule perturbation
Measurement: gene expression by L1000 assay

Increased expression (61):
- ARL6IP5 (ARF like GTPase 6 interacting protein 5)
- TPSAB1 (tryptase alpha/beta 1)
- NMU (neuromedin U)
- PSENEN (presenilin enhancer, gamma-secretase subunit)
- IFITM1 (interferon induced transmembrane protein 1)
- GUSBP3 (GUSB pseudogene 3)
- VTCN1 (V-set domain containing T cell activation inhibitor 1)
- GPX3 (glutathione peroxidase 3)
- PROM1 (prominin 1)
- IFI6 (interferon alpha inducible protein 6)
- QPRT (quinolinate phosphoribosyltransferase)
- SOX11 (SRY-box transcription factor 11)
- HSD17B11 (hydroxysteroid 17-beta dehydrogenase 11)
- PODXL (podocalyxin like)
- FOLR1 (folate receptor alpha)
- LTBP3 (latent transforming growth factor beta binding protein 3)
- IFITM2 (interferon induced transmembrane protein 2)
- LAPTM4B (lysosomal protein transmembrane 4 beta)
- CYFIP2 (cytoplasmic FMR1 interacting protein 2)
- MAOA (monoamine oxidase A)
- MAGEA6 (MAGE family member A6)
- PPP1R1A (protein phosphatase 1 regulatory inhibitor subunit 1A)
- CYP4B1 (cytochrome P450 family 4 subfamily B member 1)
- CARMIL1 (capping protein regulator and myosin 1 linker 1)
- PECAM1 (platelet and endothelial cell adhesion molecule 1)
- ALDH3A2 (aldehyde dehydrogenase 3 family member A2)
- SNX10 (sorting nexin 10)
- IGFBP2 (insulin like growth factor binding protein 2)
- KRT19 (keratin 19)
- QPCT (glutaminyl-peptide cyclotransferase)
- EIF5A (eukaryotic translation initiation factor 5A)
- PLCB4 (phospholipase C beta 4)
- RBP1 (retinol binding protein 1)
- FAM171A1 (family with sequence similarity 171 member A1)
- GPX1 (glutathione peroxidase 1)
- CETN3 (centrin 3)
- ALDH5A1 (aldehyde dehydrogenase 5 family member A1)
- MYO5C (myosin VC)
- KAZN (kazrin, periplakin interacting protein)
- SCG2 (secretogranin II)
- MSRB2 (methionine sulfoxide reductase B2)
- CLDN10 (claudin 10)
- SNCA (synuclein alpha)
- LAMP3 (lysosome associated membrane protein 3)
- EPHX1 (epoxide hydrolase 1)
- TMSB15A (thymosin beta 15A)
- NUPR1 (nuclear protein 1, transcriptional regulator)
- 1060P11.3
- SULT1A1 (sulfotransferase family 1A member 1)
- CEACAM6 (CEA cell adhesion molecule 6)
- KMO (kynurenine 3-monooxygenase)
- DAPK1 (death associated protein kinase 1)
- F8 (coagulation factor VIII)
- ADGRF5 (adhesion G protein-coupled receptor F5)
- SLPI (secretory leukocyte peptidase inhibitor)
- TSPAN13 (tetraspanin 13)
- HMMR (hyaluronan mediated motility receptor)
- IFITM3 (interferon induced transmembrane protein 3)
- SPINT2 (serine peptidase inhibitor, Kunitz type 2)
- EHBP1 (EH domain binding protein 1)
- ADA2 (adenosine deaminase 2)

Decreased expression (142):
TOB2 SPRY2 ADRB2 BMP2 CKS2 CDC42EP4 HAUS3 NEDD9 SOX4 FOSL1 DLK1 TBX3 MAD2L1BP ZFP36L2 MMP12 DUSP5 HIC2 PFKFB3 TP63 KLF4 RELB TRAPPC3 TUBB2A MAFF MIR22HG
XBP1 SERTAD2 CXCL13 DYRK3 TGIF1 MAT2A EIF5 DYRK2 PANX1 ZC3H12A TUFT1 VEGFA CDCA4 SPOCK1 NFIL3 KRT14 NUP153 DNAJB1 ADM IER5 CCNF MSMB SERTAD3 ZFP36 RRAGC
KDM3A RCAN1 GAREM1 MYBPC1 CBLB ARID5B HMOX1 NTRK2 CBR3 SLC30A1 FCGBP MARCKS LDLR MTF2 IER3 TSC22D2 ATF3 SLC5A3 TSC22D3 RGS2 DUSP1 CXCL2 JMJD6 CAST SERPINA1
FEM1C AGTR1 NRIP1 MED17 NUP98 POLR1C PTX3 FOSL2 DDIT4 CCL5 GAS1 GTF2B MYC CEBPD SUV39H1 TCF7L2 FOXO1 CDKN2AIP VEZF1 FZD7 CHST2 WEE1 RND3 GZMA ELL2
FHL2 ABL1 PLIN2 BTG1 NGDN CHD1 TIPARP HILPDA CXCL14 HERPUD1 SIRT1 MAP7D1 NR4A2 TFAP2A THBS1 SMAD3 GNLY CDC25A DST SIK1 PHLDA1 FBXL12 NR4A3 IRS2 CEBPB
ICAM1 UAP1 ARID4B RAP2B CANT1 RBM12 CD8A OSER1 PDGFA RNF19B JUN NDRG1 BCOR NEDD4L RBM15 SLC38A1 MCL1
